# roxarsone-5051

Organism: Homo sapiens
Source: Harmonizome dataset CMAP Signatures of Differentially Expressed Genes for Small Molecules
Set type: small molecule perturbation
Association: gene-small molecule associations by differential expression of gene following small molecule perturbation
Measurement: gene expression by microarray

Increased expression (100):
- ADCY9 (adenylate cyclase 9)
- ANGPT4 (angiopoietin 4)
- APAF1 (apoptotic peptidase activating factor 1)
- AQP7 (aquaporin 7)
- ARHGAP35 (Rho GTPase activating protein 35)
- ASPHD1 (aspartate beta-hydroxylase domain containing 1)
- ATF7IP (activating transcription factor 7 interacting protein)
- BAZ1B (bromodomain adjacent to zinc finger domain 1B)
- BBC3 (BCL2 binding component 3)
- BBLN (bublin coiled coil protein)
- C5AR2 (complement C5a receptor 2)
- CACNB1 (calcium voltage-gated channel auxiliary subunit beta 1)
- CAMK4 (calcium/calmodulin dependent protein kinase IV)
- CCL22 (C-C motif chemokine ligand 22)
- CELF2 (CUGBP Elav-like family member 2)
- CHD3 (chromodomain helicase DNA binding protein 3)
- CIB2 (calcium and integrin binding family member 2)
- CNKSR2 (connector enhancer of kinase suppressor of Ras 2)
- COQ7 (coenzyme Q7, hydroxylase)
- CRP (C-reactive protein)
- CTC1 (CST telomere replication complex component 1)
- CYP3A7 (cytochrome P450 family 3 subfamily A member 7)
- DIAPH2-AS1 (DIAPH2 antisense RNA 1)
- DMP1 (dentin matrix acidic phosphoprotein 1)
- DNAJA4 (DnaJ heat shock protein family (Hsp40) member A4)
- DOCK10 (dedicator of cytokinesis 10)
- EDDM3A (epididymal protein 3A)
- EPS8L1 (EPS8 signaling adaptor L1)
- ERO1B (endoplasmic reticulum oxidoreductase 1 beta)
- EXOC6B (exocyst complex component 6B)
- FBXO41 (F-box protein 41)
- FMO5 (flavin containing dimethylaniline monoxygenase 5)
- GABPB1-IT1 (GABPB1 intronic transcript)
- GBP2 (guanylate binding protein 2)
- GGT1 (gamma-glutamyltransferase 1)
- GNG7 (G protein subunit gamma 7)
- GPR85 (G protein-coupled receptor 85)
- GPRIN2 (G protein regulated inducer of neurite outgrowth 2)
- HAMP (hepcidin antimicrobial peptide)
- HIVEP3 (HIVEP zinc finger 3)
- HOXB7 (homeobox B7)
- HPSE2 (heparanase 2 (inactive))
- IKZF1 (IKAROS family zinc finger 1)
- IL32 (interleukin 32)
- ITIH3 (inter-alpha-trypsin inhibitor heavy chain 3)
- IZUMO4 (IZUMO family member 4)
- KAT2A (lysine acetyltransferase 2A)
- KRT24 (keratin 24)
- MAP2 (microtubule associated protein 2)
- MARK4 (microtubule affinity regulating kinase 4)
- MCTP2 (multiple C2 and transmembrane domain containing 2)
- MILR1 (mast cell immunoglobulin like receptor 1)
- MLX (MAX dimerization protein MLX)
- MNMIP1 (manchette microtubule inner protein 1)
- MYO1B (myosin IB)
- NCKIPSD (NCK interacting protein with SH3 domain)
- NEBL (nebulette)
- NEO1 (neogenin 1)
- NOL10 (nucleolar protein 10)
- NRF1 (nuclear respiratory factor 1)
- NRP2 (neuropilin 2)
- OASL (2'-5'-oligoadenylate synthetase like)
- ONECUT2 (one cut homeobox 2)
- PDE4D (phosphodiesterase 4D)
- PDIA2 (protein disulfide isomerase family A member 2)
- PDPN (podoplanin)
- PHF7 (PHD finger protein 7)
- PHLDB1 (pleckstrin homology like domain family B member 1)
- PID1 (phosphotyrosine interaction domain containing 1)
- PILRA (paired immunoglobin like type 2 receptor alpha)
- PKNOX1 (PBX/knotted 1 homeobox 1)
- POM121 (POM121 transmembrane nucleoporin)
- POU3F1 (POU class 3 homeobox 1)
- PPARA (peroxisome proliferator activated receptor alpha)
- PPARD (peroxisome proliferator activated receptor delta)
- PPIEL (peptidylprolyl isomerase E like (pseudogene))
- PSMB9 (proteasome 20S subunit beta 9)
- PTGDR2 (prostaglandin D2 receptor 2)
- RAB26 (RAB26, member RAS oncogene family)
- RFPL3 (ret finger protein like 3)
- RIMS3 (regulating synaptic membrane exocytosis 3)
- RSL1D1 (ribosomal L1 domain containing 1)
- RUNX1 (RUNX family transcription factor 1)
- SETD1A (SET domain containing 1A, histone lysine methyltransferase)
- SFRP4 (secreted frizzled related protein 4)
- SPP1 (secreted phosphoprotein 1)
- TBX2 (T-box transcription factor 2)
- TEX15 (testis expressed 15, meiosis and synapsis associated)
- TGM2 (transglutaminase 2)
- THEMIS2 (thymocyte selection associated family member 2)
- THNSL2 (threonine synthase like 2)
- THOC5 (THO complex subunit 5)
- TMOD1 (tropomodulin 1)
- TMT1A (thiol methyltransferase 1A)
- TRIM33 (tripartite motif containing 33)
- TRIM49 (tripartite motif containing 49)
- TSKS (testis specific serine kinase substrate)
- VAMP1 (vesicle associated membrane protein 1)
- VGF (VGF nerve growth factor inducible)
- WSB1 (WD repeat and SOCS box containing 1)

Decreased expression (97):
ZNF629 NXPE3 TRABD SCARA3 TAF15 SLC39A1 KLF2 ZDHHC14 CRYBA2 ZNF180 KATNIP UGGT2 LATS1 APOLD1 MACF1 ZNF358 NOD1 OSBP2 HNRNPA3P1 ZNF571 APLP1 ETS1 PELI1 RIBC2 TRAPPC13
PLA2G15 STIM1 USP5 RUNX1-IT1 ABHD17B MYL12A ATOSB MAGEH1 OR7E47P IPPK ARHGEF26 WDR25 BDH1 CLDN14 MFSD6 STAG3 BCL2L2 HYAL3 ZNF230 PDE6C NPM3 RCOR3 ZNF552 VASP SCUBE3
ZBTB6 ZNF667 SLITRK5 SLC18A2 ZNF253 ARL14 IER3IP1 ZMAT5 LOC100286895 SLC25A23 ZNF529 SOCS6 CGREF1 SLC35F6 SLC22A4 H1-6 ANXA10 RNF2 CXCL2 CSF1R ASPSCR1 C22orf46P MED31 NFKBIL1 SPTBN2
PPT2 MAST3 LGALS3BP VWA1 PHKG2 CHM CPED1 FRS3 NUDT13 MGP LOC100127972 STAG3L4 ZNF675 TINAGL1 KCNS3 POMT2 CNN1 TMEM8B WNT10B TAB1 CLDN1 ODF2
